Organism: Homo sapiens
Source: Harmonizome dataset Tahoe Therapeutics Tahoe 100M Perturbation Atlas
Set type: drug perturbation
Association: gene-drug perturbation associations by differential expression of gene following drug perturbation
Measurement: gene expression by RNA-seq

Increased expression (100):
- GRAMD1B (GRAM domain containing 1B)
- EEF2 (eukaryotic translation elongation factor 2)
- SPTBN1 (spectrin beta, non-erythrocytic 1)
- SLC2A3 (solute carrier family 2 member 3)
- PM20D1 (peptidase M20 domain containing 1)
- HNRNPA1 (heterogeneous nuclear ribonucleoprotein A1)
- HSPD1 (heat shock protein family D (Hsp60) member 1)
- PCBP2 (poly(rC) binding protein 2)
- ESYT2 (extended synaptotagmin 2)
- RPL3 (ribosomal protein L3)
- DYNC1H1 (dynein cytoplasmic 1 heavy chain 1)
- GBE1 (1,4-alpha-glucan branching enzyme 1)
- HSP90AA1 (heat shock protein 90 alpha family class A member 1)
- RPL4 (ribosomal protein L4)
- PABPC1 (poly(A) binding protein cytoplasmic 1)
- HSPA8 (heat shock protein family A (Hsp70) member 8)
- ADARB2 (adenosine deaminase RNA specific B2 (inactive))
- LOC112694756 (uncharaterized LOC112694756)
- PKM (pyruvate kinase M1/2)
- FTH1 (ferritin heavy chain 1)
- SVIL (supervillin)
- FMNL2 (formin like 2)
- POTEF (POTE ankyrin domain family member F)
- EEF1A1 (eukaryotic translation elongation factor 1 alpha 1)
- CTIF (cap binding complex dependent translation initiation factor)
- VMP1 (vacuole membrane protein 1)
- MAFK (MAF bZIP transcription factor K)
- RNF19A (ring finger protein 19A, RBR E3 ubiquitin protein ligase)
- RAD51B (RAD51 paralog B)
- FLNB (filamin B)
- SLC39A8 (solute carrier family 39 member 8)
- ITPK1 (inositol-tetrakisphosphate 1-kinase)
- PPP1R3C (protein phosphatase 1 regulatory subunit 3C)
- MCTP1 (multiple C2 and transmembrane domain containing 1)
- TPM3 (tropomyosin 3)
- ZNF638 (zinc finger protein 638)
- EZR (ezrin)
- EIF4B (eukaryotic translation initiation factor 4B)
- TOP2A (DNA topoisomerase II alpha)
- CENPF (centromere protein F)
- ERRFI1 (ERBB receptor feedback inhibitor 1)
- DOCK5 (dedicator of cytokinesis 5)
- LSAMP (limbic system associated membrane protein)
- GAPDH (glyceraldehyde-3-phosphate dehydrogenase)
- HDGF (heparin binding growth factor)
- PYGL (glycogen phosphorylase L)
- BMP6 (bone morphogenetic protein 6)
- RALGAPA2 (Ral GTPase activating protein catalytic subunit alpha 2)
- HSP90AB1 (heat shock protein 90 alpha family class B member 1)
- SLC2A13 (solute carrier family 2 member 13)
- KTN1 (kinectin 1)
- CITED2 (Cbp/p300 interacting transactivator with ED-rich tail 2)
- APLP2 (amyloid beta precursor like protein 2)
- MSN (moesin)
- GPRC5A (G protein-coupled receptor class C group 5 member A)
- KRT19 (keratin 19)
- NCOR2 (nuclear receptor corepressor 2)
- MYH9 (myosin heavy chain 9)
- PFKP (phosphofructokinase, platelet)
- FAM13A (family with sequence similarity 13 member A)
- NALF1 (NALCN channel auxiliary factor 1)
- CHD1L (chromodomain helicase DNA binding protein 1 like)
- BCKDHB (branched chain keto acid dehydrogenase E1 subunit beta)
- WWOX (WW domain containing oxidoreductase)
- MFF (mitochondrial fission factor)
- EGLN1 (egl-9 family hypoxia inducible factor 1)
- IGFBP3 (insulin like growth factor binding protein 3)
- AKAP13 (A-kinase anchoring protein 13)
- FNIP1 (folliculin interacting protein 1)
- MKI67 (marker of proliferation Ki-67)
- KDM4C (lysine demethylase 4C)
- PPFIA4 (PPFI scaffold protein A4)
- ERO1A (endoplasmic reticulum oxidoreductase 1 alpha)
- GPAT3 (glycerol-3-phosphate acyltransferase 3)
- PRELID2 (PRELI domain containing 2)
- NHSL1 (NHS like 1)
- HILPDA (hypoxia inducible lipid droplet associated)
- MIDEAS (mitotic deacetylase associated SANT domain protein)
- ID2 (inhibitor of DNA binding 2)
- MAP4K5 (mitogen-activated protein kinase kinase kinase kinase 5)
- RBFOX1 (RNA binding fox-1 homolog 1)
- GSG1L2 (GSG1 like 2)
- PITPNC1 (phosphatidylinositol transfer protein cytoplasmic 1)
- CREB3L2 (cAMP responsive element binding protein 3 like 2)
- SET (SET nuclear proto-oncogene)
- HSPA9 (heat shock protein family A (Hsp70) member 9)
- KCTD3 (potassium channel tetramerization domain containing 3)
- GPC6 (glypican 6)
- KIF5B (kinesin family member 5B)
- EEF1G (eukaryotic translation elongation factor 1 gamma)
- PFN1 (profilin 1)
- FHIT (fragile histidine triad diadenosine triphosphatase)
- APP (amyloid beta precursor protein)
- SPRED1 (sprouty related EVH1 domain containing 1)
- CSRP1 (cysteine and glycine rich protein 1)
- PTP4A1 (protein tyrosine phosphatase 4A1)
- ANXA5 (annexin A5)
- YBX1 (Y-box binding protein 1)
- CADM2 (cell adhesion molecule 2)
- CCNH (cyclin H)

Decreased expression (100):
CYP1B1, TPT1, VIM, CD55, EFNA5, PLCB1, HSPA5, PTMA, HSP90B1, ADAMTS6, PDE3A, TMSB10, SMYD3, RPL26, RPS24, RASSF8, RPL37A, PDE4D, TM4SF1, RPL12, CDH11, RPS3, ZC3HAV1, RPS12, DST,
CDH13, SEMA3A, PCBP3, NEK7, RBMS3, KYNU, GDA, RPL9, NAP1L1, TRIO, HLA-B, SAMD4A, RPL36A, PSD3, SLC7A11, MDM2, TFPI2, VCL, ASPH, SRGAP1, RPS19, RACK1, P3H2, RPS8, DCBLD2,
SOX4, CSGALNACT1, RPS17, TFPI, ASH1L, RPS14, ADGRD1, NCKAP5, MAML3, RPL13A, KMT2C, CTSC, BZW1, OSMR, WARS1, WSB1, SLC25A37, BMERB1, PBX1, SLC38A2, ENAH, SERPINE2, S100A6, RPS6, STC1,
CLIP1, SPOCK1, ATP2B1, SH3KBP1, RPL23, COL5A2, SLC44A1, RPL31, NF1, NCOA7, PDE10A, B2M, PCNX4, COL4A5, CANX, RPL35A, TIMP1, TBXT, RPS27A, ZEB2, STEAP1B, SCN3A, PALLD, SAR1A, PLCB4

Set: Temsirolimus_NCI-H460
Temsirolimus perturbation in NCI-H460 cell line (Tahoe Therapeutics)
